Set: letrozole homo sapiens gpl3921 gse33366 chdir
Species: Homo sapiens
Database: Enrichr library Drug Perturbations from GEO 2014
Study: GSE33366
Set type: genes differentially expressed after treatment with a drug or compound
Resource: http://www.ncbi.nlm.nih.gov/geo/

Up-regulated or higher (428):
ESPL1, ZFTA, DKK1, CA14, MCM7, DESI2, MCM6, ZBTB24, LOXL1, PCNA, HNRNPL, LOC728093, TMT1A, SLC23A2, ZKSCAN5, DCUN1D3, PIMREG, EXO1, BRIP1, TYMS, KIF15, SLC25A15, AEN, RBM25, RLN2,
CXCL12, LRIF1, CTSD, DBF4, CRLF3, FKBP4, HDDC2, TMX4, MPPED2, PNN, USP13, CELSR2, IFT56, TAF5, CDCA8, FHL2, FUS, TUBA3C, SLC37A4, PTTG1, FANCE, WDR12, JAK2, UBE2C, PPP1R10,
SRSF6, GALNT6, OLFM1, CD44, SKP2, NOTCH2NLA, ANKRD11, PCP4, NPY1R, PUS7, FN1, LUC7L3, GINS4, NOP56, IQCC, RPS6KA3, PLCG2, TCOF1, SMC3, DKC1, COL5A1, KRT17, BIRC5, CDCA4, PADI3,
SERPINA3, RBBP8, TIAM1, MCM3AP-AS1, RFWD3, ASPH, PDSS1, CHAF1A, TST, ILF3, BRCA2, PPP2R3A, WRAP53, NXPH3, EPHA4, RAB31, DCAF15, LRFN4, SMAGP, DYNLT3, IPO4, CALB2, ETNK2, RNF24, CIT,
RPUSD2, CEP68, NCAPD2, TTK, C21orf91, PDLIM3, NMU, KIF20A, SFPQ, DUT, SLC7A5, CDCA3, DYRK4, ASPM, NOP16, PRKDC, ZNF721, NRCAM, DCK, FPGS, TMPO, BLMH, DDX24, DNAJC22, CITED1,
TPBG, MAD2L1, ULK1, TIMELESS, DNMBP, NPY5R, LOC81691, SERPINA5, TROAP, ELOVL2, CORO1C, GREB1, DST, RECQL5, EIF1AX, TMEM97, BCL2, TGIF2, FLNB, AUNIP, SRSF1, HEXA, NR5A2, NMRK1, TARDBP,
ABLIM1, POLR3G, MDC1, FEN1, H2AJ, POLE2, CENPN, FAM3C, NFYA, PLK4, STMN1, COA1, ACTR5, FHL1, JAM2, CCNB2, ADGRA3, CHEK1, RSRP1, IL23R, POLE, PSMG1, TBL1X, IDS, ORC1,
NPM3, PER1, TPD52L1, HNRNPD, SPC25, FANCA, HNRNPA3, AFG2B, MCM10, CDK2, DHFR, S100A7, TUBB6, XRCC2, PGCKA1, CADM1, SEMA3B, ABCE1, DCAF16, TP53BP2, MEGF9, LMNB1, KPNB1, ANP32E, RAD51AP1,
MGP, HNMT, CLSTN2, VCPKMT, DNMT3B, CD8A, MATN2, NUP107, EGR3, ARL4A, UNG, NOC2L, PRKAB2, PHTF1, COA7, ANKRD36B, TFF2, PFAS, XRCC4, E2F8, COL21A1, TUBA3D, DARS2, PSRC1, CHEK2,
IL27RA, MCM2, NAV2, RET, SYNE2, GNAZ, TIPIN, PNMA1, ABAT, PFKM, PMAIP1, ADD3, EXOSC2, RUVBL1, CBFB, PRPF4, TSEN2, RPL10, GGH, LARP4, CDC25C, VWA8, BOP1, NUP205, MCAM,
LMNB2, CHN1, NKRF, ORC6, AP1AR, POLA2, NAB2, PPP2R1B, EXOSC8, PRIM2, STK17B, TACC3, PLEK2, IL17RB, TENT5A, PABPN1, TCERG1, ABHD2, SART3, SRR, CTPS1, KIF2C, ELK1, HJURP, FOXM1,
ARMCX6, PGR, POP1, CCNA2, PRR11, TENT4A, TOP2A, IGSF1, ARL3, DHX35, CRABP1, IFRD2, MYBBP1A, ATF5, DTL, KIF20B, CENPS, GTSE1, MYBL2, MKI67, TFRC, EZH2, OIP5, CUTC, SGK3,
CA12, RP6-213H19.1, DONSON, RAB11FIP3, PLAC1, PRIM1, CCNB1, FUBP1, MAP7D3, NDC80, FAM20B, MYOF, RARG, AGFG1, FCMR, GCFC2, KNTC1, PCDH9, FANCG, NEK3, EIF4A1, FANCI, FZD2, ARHGAP19, UTP20,
COL4A5, PRSS23, GLA, AURKB, RPP25, FABP5, GINS1, JARID2, PPM1E, STK17A, CENPU, MYBL1, RSRC1, ASS1, CCNL2, NPRL3, EPS15L1, TCF7L1, NOP2, PTP4A1, PROS1, TDG, PDCD6, AMFR, TMPRSS3,
SLC1A1, FZD7, TMEM164, NEMP1, POLD1, RAD51, DCLK1, IGF1R, HSPB8, TRIP13, IGFBP4, GRB10, CAV2, THUMPD2, USP12, BUB1B, RBM4, SOX3, NRIP1, PCBP2, ANXA9, ANKRD6, NUSAP1, HELLS, NAA15,
DSCC1, ZNF473, PDCD4, SNRPA1, SPDL1, DLC1, MELK, BLM, CDC6, MOCS2, GLYR1, FOXC1, KIF14, EIF5B, CAP2, SOX9, PBK, PTGES, AMIGO2, ATRNL1, HNRNPA1, GFRA1, RUFY3, DISP2, CALML4,
RFC3, MTF2, CAV1, YBX2, KIF11, CDKN3, GEMIN2, DDX11, PUS1, MAP2K6, HOXA7, ZWILCH, PKMYT1, CDC20, CDC45, SON, RAD54B, CDV3, TRAIP, CYP4B1, LDAH, SNX24, SET, POLD3, EMP3,
HMBS, JAK1, LOC728844

Down-regulated or lower (401):
KLK13, MAGED2, ING1, NOL3, FASN, GSTM4, DDX60, LIMCH1, RIN2, NKX3-1, CANT1, EPS8L1, ABCG1, ATP1B1, MAFF, HILPDA, MCCC2, SERHL2, PBX1, WWC3, PLEKHB1, RRAS, MUC1, PXK, TFAP2A,
SPDEF, RAPGEF6, ELF5, TSPAN1, IFIT2, KAT2B, TPP1, ASAH1, LDLRAD4, KRT7, PDE4D, CLGN, SOCS2, METRN, SELENOP, SP100, ATP2A3, LITAF, FGF13, IER3, GNMT, RPRM, SHANK2, P2RY6, HLA-B,
GSAP, BCL3, FFAR2, GHR, ITGAV, FBP1, RRAGD, DND1, ZNF552, PP14571, TCTA, PIK3R3, SLC24A3, PLAAT3, SYCP2, IFI35, NDUFB2, MTARC2, BCAS1, ULBP2, CFB, NIBAN1, SMAD1, RABAC1, SEZ6L2,
SELENBP1, SLC12A2, CD55, MYLK, GABARAPL3, SASH1, BAMBI, MB, CEACAM7, CCNG2, FRAT1, TMPRSS2, FTH1, LXN, YIPF1, GALNT10, SH3YL1, SMYD3, DRAM1, GPATCH2, ANG, HLA-DRB1, SGSH, ARID5B, ENC1,
PALM2AKAP2, PLA2G4C, CXCR4, HLA-A, HLA-G, AR, PLAAT2, ZNF467, HSD17B11, ATP6V0E2, EAF2, GDF15, RNASE4, SPRY1, ERO1B, BCL6, BIK, NCOA1, TM4SF1, SOX2, SLC35C1, CPQ, DHRS3, FUT9, GP2,
ACSF2, VAV3, HERPUD1, TRAM2, BST2, CEACAM5, SLC9A2, TARP, RFTN1, ELAPOR1, NBEA, BDKRB2, SP110, PRSS8, EPHX2, XAF1, CEACAM6, TMEM140, MSMB, PHKA1, PMP22, CA5B, TFAP2B, MAOA, DNASE1,
TNFSF10, CLMN, ICA1, TBC1D9, MFAP3L, MX2, GPRC5A, LOC100287275, PLCB4, MIOS, SLC12A7, MANBA, KRT15, FLOT1, TIMP3, NFKBIA, PTPN18, CRAT, NQO1, OAF, AZGP1, PPP3CA, NUDT9, KLK11, IPO7,
EMP1, ADM, MPHOSPH6, GRB7, MAPK10, IFIT3, OR7E14P, CAMK2N1, H4C8, SH3BGRL, ARNT2, FAM234B, SCAMP4, RXRA, REPS2, TCAG7.1314, TMEM132A, MYO18A, CRELD1, KLHL24, CPB1, SEL1L, CD302, BMP4, NDRG1,
TRIM14, SERPINB9P1, DCAF10, PPP1R3C, PPFIBP2, IL13RA1, HEY1, HERC6, TAPBPL, PLAAT4, NEU1, RAP1GAP, OAS1, KIAA0319L, CXADR, GOLGB1, PXMP4, MBOAT2, IL1R1, HMGCS2, TRAK1, CKMT1A, ALCAM, TFPI2, CADPS2,
SOS2, BMAL1, DUSP10, MIPEP, SH3BP4, TSPAN3, TMEM41B, HIPK2, LIMA1, FMO5, FOXO1, KIF13B, MXD4, CROT, IFI44, WIPI1, MVP, DUSP4, CAST, C4A, MCF2L-AS1, RHOBTB2, CACFD1, APBB2, NUDT4,
NAMPT, BCL2L1, DUSP1, DESI1, ZBTB10, EDN1, CSTA, ARFRP1, LMO3, IRF9, ATP6V0A4, FGFR2, PIGB, HLA-E, ELF3, PARP12, VTCN1, IFI44L, LOC100506190, TMEM62, PLEKHM1, NEBL, ATP8A1, RSAD2, BCAM,
RABEP2, SAT1, OPTN, FAM174B, KCNE4, PSCA, VAMP5, USP18, OAS3, SYBU, CLSTN1, ZNF24, TTC12, C3orf52, ZKSCAN1, GAREM1, SORD, NEDD4L, MIA3, ACKR3, RIGI, NMI, SHFL, CERS6, ERBB2,
PLK2, LOC137886, ABCC3, ESR1, RAB27B, MYO1B, TPK1, HES1, C1orf115, IFITM2, CYFIP2, JUN, LOC100510451, KIAA0513, ST6GAL1, ZMAT4, TRGC2, PARM1, DHCR24, ARRB1, CERS4, H2AC19, RPL31, PML, S100P,
AQP3, B3GALT4, DDR1, CLU, CDC50A, CYB5R1, DDIT4, SERPINB1, SDC1, CREB3L1, FXYD3, STC2, PSMB9, TMEM135, KMO, LGALS8, CALML5, UGT2B28, CCL5, OASL, PTPN13, ACOX3, SLC2A10, H4C4, TBC1D1,
RAB26, GALNT7, REEP1, TRIM34, SCD, PLEKHF2, IGFBP5, OSBPL10, CRYBG1, ZFP36L2, ERBB4, IFIH1, CERK, IFI6, SPAG4, GOLM1, OAS2, STAT1, HNRNPA1P27, SLC26A2, EPAS1, APOL6, MED23, UGT2B17, IFIT1,
LY6G5C, PGM3, TPD52, ATXN10, INHBB, PLPP2, PHACTR2, NUP42, TAP1, PARD3, TESMIN, ABCC4, UBE2L6, ALDH4A1, CORO1B, HLA-C, MYO6, LRP10, STEAP1, ECH1, SNAP23, C4B, ENSA, PSME4, IFITM1,
TP53TG1
